Organism: Homo sapiens
Source: Enrichr library LINCS L1000 Chem Pert
Set type: genes differentially expressed after treatment with a drug or compound
Resource: https://clue.io/

Up-regulated or higher (76):
IKBKE TMEM156 ADH5 PROM1 ALDOB RREB1 ERGIC3 ZNF512B IDUA ALDH1A3 REEP5 PTK2B ATAD2 DCAF11 TM9SF2 ARHGEF6 CAV2 RASGRP2 TEAD4 KNL1 DICER1 ALDH18A1 PTN EP300 TJAP1
IFNA14 CEP97 HDGFL3 INF2 NCAPD2 ERLIN1 TMEM258 TGM3 DPYSL3 XK KRIT1 EVL IGHM APOE GPRASP3 SPICE1 ING1 NPHP4 PDGFRA DYNC1LI2 FGF14 ALPK1 CDHR1 S100A13 BBX
CD81 HSP90B1 DVL1 SMNDC1 HSPH1 PKLR CAPRIN1 TRPM3 PHGDH TMEM97 TGFB2 CINP AGRN EMILIN1 CAPG AKAP8L HNRNPR EPOR PTMA ENDOU LOXL1 AMZ2 MEAK7 ADSL CEP76
SIGLEC8

Down-regulated or lower (57):
ADCY1, AMBN, ATF1, ATP2B3, AURKA, BHLHE40, BNIP3L, CALM1, CCN2, CDC14B, CDKN1C, CHIC2, CHN2, COL6A1, COMMD4, CPOX, CRK, CSRP1, CTNNA1, CTRL, CYP4A22, DCLK2, DDX3X, DHRS2, DLK1,
DRD2, DSN1, DYRK1B, ENPP1, ERAP1, ESRRG, GGA2, H4C4, HLA-DRA, HNRNPH3, HROB, ITCH, KIF14, KLF9, LPGAT1, MAPKAPK2, MRPL19, MTERF3, NOS3, NRAS, OGFOD3, P4HTM, PPP1R17, PRDM14, PSME2,
RPL39L, RPN1, STAT5B, TMCO1, TMEM230, TMEM248, USP6NL

Set: CPC006 PC3 6H-7b-cis-10.0
